Sivelestat (sodium tetrahydrate)_NCI-H2347
Homo sapiens, Harmonizome dataset Tahoe Therapeutics Tahoe 100M Perturbation Atlas

Sivelestat (sodium tetrahydrate) perturbation in NCI-H2347 cell line (Tahoe Therapeutics)

Set type: drug perturbation
Association: gene-drug perturbation associations by differential expression of gene following drug perturbation
Measurement: gene expression by RNA-seq

Increased expression (100):
FNDC3B, LPP, GRB10, SAMD4A, TRIO, NPM1, LIMCH1, EXT1, MYH9, CANX, LMO7, ASPH, PDLIM5, PTK2, MYO6, AHNAK, ZSWIM6, EFNA5, MACF1, CTBP2, DSPP, UBR5, CTNNA1, HNRNPC, DYRK1A,
ABCA1, RAI14, RNF213, FLNB, FAM13A, COPA, ZFAND3, MSI2, NAV2, RCOR1, AKAP13, BZW1, MBOAT2, FNIP1, PARP14, VCL, HNRNPU, CTNND1, SEC23A, APP, PLEC, PGBD5, DYNC1H1, PICALM, ERBIN,
STRN3, FUT8, FBXO32, CDC73, RERE, KMT2C, USP9X, HUWE1, SIPA1L1, MCU, STAT1, IQGAP1, SPTBN1, MAML2, SMURF2, OGA, ARHGAP20, GOLGB1, SEC31A, RBM39, CD2AP, ABTB2, AP3B1, KDM3A, SLC5A3,
KDM6A, HSP90AB1, DST, DDX3X, PPP6R3, DDX60L, ZNF148, AHNAK2, ANKRD17, CD109, FBXO34, SPAG9, ATP11A, TSC22D2, INPP4B, ANKIB1, TPM3, BIRC6, TANC2, RBPJ, RASA2, CLIP4, RASAL2, KCNQ5, GPBP1

Decreased expression (100):
- GAPDH (glyceraldehyde-3-phosphate dehydrogenase)
- FTL (ferritin light chain)
- NDRG1 (N-myc downstream regulated 1)
- TMSB10 (thymosin beta 10)
- POTEF (POTE ankyrin domain family member F)
- ACTG1 (actin gamma 1)
- MT2A (metallothionein 2A)
- HMGA1 (high mobility group AT-hook 1)
- HSP90AA1 (heat shock protein 90 alpha family class A member 1)
- RPS19 (ribosomal protein S19)
- RPLP1 (ribosomal protein lateral stalk subunit P1)
- EIF1 (eukaryotic translation initiation factor 1)
- PTMA (prothymosin alpha)
- RPL8 (ribosomal protein L8)
- RPL35A (ribosomal protein L35a)
- RPLP2 (ribosomal protein lateral stalk subunit P2)
- S100A6 (S100 calcium binding protein A6)
- RPS6 (ribosomal protein S6)
- RPL34 (ribosomal protein L34)
- RPS23 (ribosomal protein S23)
- IFI27 (interferon alpha inducible protein 27)
- S100A10 (S100 calcium binding protein A10)
- RPS8 (ribosomal protein S8)
- PABPC1 (poly(A) binding protein cytoplasmic 1)
- RPS13 (ribosomal protein S13)
- TPT1 (tumor protein, translationally-controlled 1)
- RPS29 (ribosomal protein S29)
- HSPA5 (heat shock protein family A (Hsp70) member 5)
- ERO1A (endoplasmic reticulum oxidoreductase 1 alpha)
- RPL32 (ribosomal protein L32)
- UBC (ubiquitin C)
- RPL23 (ribosomal protein L23)
- RPS3 (ribosomal protein S3)
- RPL9 (ribosomal protein L9)
- RPL12 (ribosomal protein L12)
- S100A9 (S100 calcium binding protein A9)
- IFITM3 (interferon induced transmembrane protein 3)
- RPL28 (ribosomal protein L28)
- G0S2 (G0/G1 switch 2)
- RPS14 (ribosomal protein S14)
- RPL19 (ribosomal protein L19)
- ISG15 (ISG15 ubiquitin like modifier)
- RPS27 (ribosomal protein S27)
- RPL11 (ribosomal protein L11)
- SLC38A1 (solute carrier family 38 member 1)
- RACK1 (receptor for activated C kinase 1)
- RPL37A (ribosomal protein L37a)
- RPL37 (ribosomal protein L37)
- IFITM1 (interferon induced transmembrane protein 1)
- RPL30 (ribosomal protein L30)
- FTH1 (ferritin heavy chain 1)
- ZFP36L1 (ZFP36 like 1 zinc finger CCCH-type)
- RPLP0 (ribosomal protein lateral stalk subunit P0)
- LOC112694756 (uncharaterized LOC112694756)
- TUBB4B (tubulin beta 4B class IVb)
- RPS25 (ribosomal protein S25)
- RPL36 (ribosomal protein L36)
- RPL5 (ribosomal protein L5)
- RPS21 (ribosomal protein S21)
- RPS5 (ribosomal protein S5)
- UQCRB (ubiquinol-cytochrome c reductase binding protein)
- RPL31 (ribosomal protein L31)
- CSTB (cystatin B)
- RPL15 (ribosomal protein L15)
- RPS15 (ribosomal protein S15)
- RPS10 (ribosomal protein S10)
- PPDPF (pancreatic progenitor cell differentiation and proliferation factor)
- UPP1 (uridine phosphorylase 1)
- TOP2A (DNA topoisomerase II alpha)
- LAMB3 (laminin subunit beta 3)
- HSP90B1 (heat shock protein 90 beta family member 1)
- RPS11 (ribosomal protein S11)
- RPS16 (ribosomal protein S16)
- BHLHE40 (basic helix-loop-helix family member e40)
- RBM25 (RNA binding motif protein 25)
- NUCKS1 (nuclear casein kinase and cyclin dependent kinase substrate 1)
- ELF3 (E74 like ETS transcription factor 3)
- B2M (beta-2-microglobulin)
- CCNI (cyclin I)
- SH3BGRL3 (SH3 domain binding glutamate rich protein like 3)
- CLDN4 (claudin 4)
- FOSL1 (FOS like 1, AP-1 transcription factor subunit)
- RPS12 (ribosomal protein S12)
- S100A11 (S100 calcium binding protein A11)
- GPRC5A (G protein-coupled receptor class C group 5 member A)
- RPL35 (ribosomal protein L35)
- TACSTD2 (tumor associated calcium signal transducer 2)
- LY6E (lymphocyte antigen 6 family member E)
- ANKRD37 (ankyrin repeat domain 37)
- RPS27A (ribosomal protein S27a)
- RPL7A (ribosomal protein L7a)
- TMBIM6 (transmembrane BAX inhibitor motif containing 6)
- HLA-B (major histocompatibility complex, class I, B)
- CALM1 (calmodulin 1)
- GPX4 (glutathione peroxidase 4)
- RPS17 (ribosomal protein S17)
- ITGA2 (integrin subunit alpha 2)
- DSTN (destrin, actin depolymerizing factor)
- SERPINB1 (serpin family B member 1)
- IFI6 (interferon alpha inducible protein 6)
